Hsp90b1 OE mouse GSE41095 sample 235
Mus musculus, Enrichr library Gene Perturbations from GEO

Study: GSE41095
Set type: genes differentially expressed after knockdown, knockout, mutation or overexpression of the named gene
Resource: http://www.ncbi.nlm.nih.gov/geo/

Up-regulated or higher (261):
1110059E24Rik, Acta2, Actc1, Aimp1, Aldoa, Anapc13, Aprt, Arl3, Arpc3, Atp5f1c, Atp5f1d, Atp5f1e, Atp5me, Atp5mf, Atp5mj, Atp5mk, Atp5pb, Atp5pd, Atp5pf, Atp5po, Bcap31, Bex1, Bex3, Birc5, Bnip3,
Bola2, Bud31, Calm1, Capza2, Casp8ap2, Cbx3, Cfdp1, Chchd1, Ciao2a, Cks1b, Cks2, Commd1, Cops9, Cox4i1, Cox5a, Cox5b, Cox6a1, Cox6b1, Cox6c, Cox7a2, Cox7a2l, Cox7c, Coxfa4, Crabp1, Crabp2,
Csrp2, Cstb, Cyb5a, Dad1, Dbi, Dctpp1, Dnajc15, Dpy30, Dynlrb1, Eid1, Eif3e, Eif3i, Eif3k, Elob, Emc2, F2r, Fam162a, Fau, Fkbp3, Gcsh, Cycs, Gm10221, Gm10268, Gm12191, Gm12481,
Gm17748, Gm3150, Gm5526, Gm6402, Gm6788, Gm8203, Gm9790, Gmnn, Gng10, Gpx4, Gsta4, Gstm5, Hacd1, Higd2a, Hint1, Hmgn3, Hoxb5os, Hpf1, Ifitm2, Il2, Kdelr1, Krtcap2, Lamtor1, Ldha, Lgals1,
LOC100044627, LOC100045848, LOC100503055, LOC100504949, Lsm3, Lsm5, Mdh1, Mdh2, Med30, Mff, Micos10, Morf4l1-ps1, Mrpl13, Mrpl22, Mrpl23, Mrpl39, Mrpl52, Mrps16, Mrps18c, Mrps21, Myh7, Myl12a, Myl2, Myl3, Myl7,
Naa20, Naa38, Ndufa1, Ndufa12, Ndufa13, Ndufa2, Ndufa3, Ndufa5, Ndufa6, Ndufa7, Ndufb11, Ndufb3, Ndufb4c, Ndufb5, Ndufb6, Ndufb7, Ndufb9, Ndufc1, Ndufc2, Ndufs6, Ndufs8, Ndufv2, Ndufv3, Nedd8, Nhp2,
Nme2, Nop10, Nsfl1c, Nutf2, Ost4, Paip2, Pam16, Park7, Pdcd5, Pfdn4, Pfn1, Pgk1, Phf5a, Pls3, Polr1d, Polr2i, Polr2k, Polr2l, Pomp, Ppib, Prdx1, Prdx4, Psma2, Psma3, Psma5,
Psmb2, Psmb3, Psmc2, Psmc3, Psmc4, Psmd14, Rbis, Rbm7, Rbx1, Romo1, Rpa3, Rpl10a, Rpl14, Rpl21, Rpl22l1, Rpl27, Rpl31, Rpl31-ps17, Rpl34, Rpl35, Rpl35a, Rpl36, Rpl36al, Rps12-ps24, Rps13,
Rps19, Rps27l, Rps27rt, Rsl24d1, Rtraf, S100a11, Sar1b, Sarnp, Sdhb, Sec61b, Sec61g, Selenoh, Selenop, Sem1, Sf3b6, Sinhcaf, Siva1, Slirp, Snhg6, Snhg8, Snrnp40, Snrpd1, Snrpd2, Snrpe, Snrpf,
Snrpg, Sod1, Sptssa, Srp14, Srp19, Sub1, Sumo1, Syce2, Taf9-ps, Tbca, Tceal8, Tceal9, Tex10, Timm23, Timm8b, Tma7, Tmem256, Tmsb4x, Tnnc1, Tnni1, Tomm5, Tomm6, Tomm7, Tpi1, Trappc1,
Trmt112, Tubb2b, Tubb5, Txn1, Uchl3, Uqcc2, Uqcr11, Uqcrb, Uqcrh, Vdac1, Vdac3

Down-regulated or lower (339):
2310022B05Rik, 9630010G10Rik, Aamp, Actb, Actg1, Actn4, Ago1, Agrn, Ahcyl1, Ajuba, Akirin2, Akr1a1, Amotl2, Ankrd13a, Anp32b, Arf1, Arhgdia, Arid1a, Arl2bp, Arl6ip1, Atp2a2, Atp5f1b, Atxn7l3, Bag6, Basp1,
BC005537, Bzw1, C78339, Ca2, Cad, Carm1, Casc3, Ccni, Cdkn1c, Chd3, Chmp4b, Chsy1, Chtop, Ckb, Clic4, Clk2, Cmas, Cnot6, Col18a1, Col1a1, Col1a2, Col2a1, Col3a1, Col4a1, Col4a2,
Cop1, Copa, Cpsf1, Crmp1, Csde1, Csnk1g2, Ctbp1, Ctbp2, Ctdsp1, Ctdsp2, Ctla2a, Ctnnb1, Ctxn1, Cul7, Cyc1, Cyth2, Dazap1, Dbn1, Ddah2, Ddit4, Ddx17, Ddx3x, Dennd5a, Dync1h1, Eef1a1,
Eef2, Ehmt2, Eid2, Eif2s3x, Eif3a, Eif3b, Eif4a1, Eif4h, Eif5, Eif5a, Eno1b, Erdr1x, Fam168b, Fasn, Fat1, Fbl, Fbn2, Fiz1, Flna, Fn1, Fscn1, Ftl1, Fus, Fzd2, Gapdh,
Gas1, Gga2, Glrx5, Glyr1, Gm11702, Gm13430, Gm16374, GM19558, Gm2223, Gm4076, Gm5643, Gm8225, Gna11, Gnai2, Gnb2, Gtf2i, H19, H1f0, H3f3a, H3f3b, H3f5, Hba-a2, Hba-x, Hbb-b1, Hbb-bh1,
Hbb-y, Hcfc1, Hmga1b, Hmga2, Hmgb3, Hmgn2-ps1, Hnrnpa0, Hnrnpab, Hnrnpd, Hnrnpdl, Hnrnpf, Hnrnpll, Hnrnpu, Hnrnpul1, Hnrnpul2, Hsp90aa1, Hsp90ab1, Hsp90b1, Hspd1, Igf2, Igf2bp1, Igfbp4, Ipo9, Irs1, Irx3,
Isyna1, Jpt2, Jund, Kctd12, Kctd15, Kdm1a, Kmt2b, Kpnb1, Laptm4a, Larp1, Ldb1, Lig1, Llgl1, LOC100504837, Lrrc47, Lrrc59, Maged1, Map7d1, Mapkapk2, Marcks, Marcksl1, Mcl1, Mcm2, Mdk, Mest,
Mex3b, Mex3c, Mex3d, Midn, Mki67, Mknk2, Mlf2, Mn1, Mogs, Mrfap1, Msl1, Psap, Mtch1, Mtm1, Mybbp1a, Nedd4, Nefm, Nek9, Nelfb, Nme1, Nnat, Notch3, Npm1, Nr2f1, Sf1, Nt5dc2,
Nudt3, Nudt4, Oaz1-ps, Oga, Pabpc1, Pabpc4, Pabpn1, Parp1, Pbx2, Pcbp1, Pcbp2, Pcbp4, Pcdhga10, Pdia3, Peg3, Pfkl, Phc1, Phc2, Phf10, Phf23, Pip4p2, Pkdcc, Pkm, Plekhg2, Pnn,
Pom121, Ppia, Ppp1ca, Ppp1cc, Pprc1, Prl8a2, Prmt5, Prpf8, Prrc2a, Prrc2b, Cap1, Psmc5, Psmd3, Ptma, Ptprf, Pxdn, Pygo2, Rad21, Ranbp9, Rapgef2, Rcc2, Rcor2, Rgl2, Rhob, Rhoq,
Rnf145, Rnf26, Rnf44, Rpl28, Rpl39, Rpl4, Rpl7, Rpl7a, Rpl8, Rplp0, Rplp2, Rps16-ps2, Rps2, Rps3a1, Rps5, Rps6-ps4, Rrm1, Rrm2, Rsl1d1, Sbk1, Scd2, Scrib, Senp3, Septin11, Septin9,
Serpinh1, Sf3a2, Sf3b2, Sfpq, Slc39a7, Slc4a1, Smad4, Smarca4, Smo, Snx17, Sox11, Sox2, Sox4, Spsb4, Sqle, Srm, Srrt, Srsf1, Srsf2, Srsf5, Srsf9, Ssrp1, Strn4, Stt3b, Sulf2,
Supt5, Tab2, Tbc1d10b, Tcf3, Tead2, Tmem131, Tmem132a, Tmem165, Tmpo, Tomm40, Tpt1, Trim28, Trim59, Trrap, Tsen34, Tspan13, Ttyh3, Tuba1b, Tubb2a-ps2, Tug1, Ubap2, Ubb-ps, Ube2d3, Ube2q1, Ube2s,
Uba52, Ubr4, Vars1, Vcp, Wdr82, Xist, Xpo1, Ywhag, Zcchc3, Zfp362, Zfp36l1, Zfp503, Zfta
